Organism: Homo sapiens
Source: Enrichr library LINCS L1000 Chem Pert
Set type: genes differentially expressed after treatment with a drug or compound
Resource: https://clue.io/

Up-regulated or higher (99):
ABCC2, ACO2, ACSF2, ADCY9, AGFG1, AIMP1, ATP6V0A1, AURKA, BAZ2A, BBLN, BMP7, BSPRY, BTD, BTF3P11, CA3, CALCRL, CALM1, CAPN1, CCKBR, CCT6A, CD33, CNTN2, COX7A2, CPOX, CR2,
CYP2E1, CYTH1, DACT1, DBI, DDR2, DDX19A, DICER1, DPF2, DVL1, EHD2, EID1, EIF2D, EML3, ENPEP, EPS15, FAM234B, FAM30A, FMR1, FOSL2, FZR1, GNAI2, GPATCH3, GPATCH8, GPER1, GREM1,
HBS1L, HIGD1B, HIGD2A, HSPH1, IFI44L, IFNA2, IGHM, IPPK, ITGB4, ITGBL1, ITPKA, JAK3, KLHL27, KRT31, MACF1, MARS1, MCOLN1, MELK, MLEC, MTA1, NISCH, NPAS1, NPM1, NPM3, NREP,
OSM, OXCT1, PAGR1, PKP3, PLA2G2E, POU5F1P4, PRKCQ, PSME2, PSORS1C2, RETSAT, SULT1E1, SYNRG, TAPBPL, TAX1BP1, TBC1D1, TCP10L3, TG, UBE2L6, UBE3B, VAPB, ZNF821, ZNF83, ZWILCH, ZWINT

Down-regulated or lower (197):
AASS, ABCA5, ABCA6, ABCB6, ACSBG1, ACTC1, ACTG1, ADAM20, ADAP2, ADCK2, ADCY2, ADSS2, AHNAK, AICDA, AKT1, ALDH3A2, AMDHD2, ANKRA2, ANXA11, AP1M2, AP3D1, APBA1, APC2, AQP1, ARF1,
ARFGAP2, ARHGAP35, ARHGEF2, ARID5B, ARIH2, ARPC2, ASAP3, ASB9, ATF7IP, ATG10, ATP2C1, ATP5MJ, ATP6V1D, ATXN1, ATXN2L, B3GALT2, B9D2, BCLAF1, BGN, BHMT, BHMT2, BIN1, BLZF1, BNC2, BRS3,
BTC, BTN2A2, C10orf95, C11orf71, CACNA1I, CACNG4, CACNG5, CADM3, CAPG, CAPN10, CAPZA2, CARMIL1, CAT, CCDC59, CCDC81, CCL11, CCL5, CD36, CD6, CD7, CDC14B, CDC23, CDC40, CDK13, CDKN2D,
CEBPD, CELSR3, CENPS, CEP72, CEP85, CFLAR, CHD7, CHMP6, CHPF2, CHRNA9, CHST3, CIZ1, CLDN7, CLN8, CORIN, CPN2, CPNE6, CTTN, CYSLTR2, DCHS1, DCK, DDX31, DDX3X, DICER1, DKK3,
DLG1, DNAI2, DNAJC4, DNPH1, DOCK9, DPP6, DPY19L2P2, EHMT1, EIF3M, EIF5A, EIF5B, ENDOU, EPB41L2, ESR1, ESS2, ETF1, ETNK1, EVA1B, EXO5, EXT2, F11R, FAIM, FAM149B1, FAM193A, FAM89B,
FCGR2C, FGF2, FGF5, GADD45B, GART, GGA1, GINS4, GJB5, GPR22, GRN, GYPA, H3C11, HCN2, HEBP1, HEMK1, HFE, HLA-DMA, HLTF, HOMER2, IHH, IKBKE, IL27RA, JPT2, KCNJ5, KIAA0753,
KNOP1, LDHC, LHFPL6, LHX2, MAP2K3, MAPKAPK2, ME2, MICALL1, MYO10, N4BP2L2-IT2, NALF2, NOLC1, NOSIP, NPAT, NUBP2, OGFRL1, OPLAH, P4HA2, PLP1, PLXDC1, PODXL, PPARG, PRCP, PSMD9, PTGES,
PTPN1, PXN, REX1BD, RFX1, RNH1, RNMT, RRP12, SH3BP5, SKIC2, SLC14A2, SLC25A5, SLC5A6, SMC4, SMNDC1, SPAG7, TMCO1, TWF2, UBE2J1, UTP25, XBP1, YJU2, ZYX

Gene list: CPC005 HA1E 24H-geldanamycin-10.0
